# GSE216043 10 V 6 CISPLATIN HUMAN

Organism: Homo sapiens
Source: Enrichr library RummaGEO DrugPerturbations 2025
Set type: genes differentially expressed after treatment with a drug or compound
Resource: https://rummageo.com/

Up-regulated or higher (454):
A2ML1, AAK1, ABCA12, ABCB4, ACTG1, ACTN1, ADA, ADAM19, ADAP2, ADM, AFF4, AGAP9, AGBL3, AGPAT3, AKAP12, ALPG, AMOT, AMOTL1, ANKFN1, ANKRD23, ANKRD33B, AP3B2, APEX2, ARAP2, ARFGEF3,
ARHGAP18, ARL13A, ARL4C, ARSG, ASAP1, ATAD2, ATF3, ATP13A3, ATP2B4, ATP6V1D, ATP6V1E1, B2M, BAIAP2, BASP1, BBC3, BCAR1, BDP1, BGN, BICD2, BMPR2, BPGM, BRME1, BTG1, C14orf180, C19orf47,
C1orf115, C7orf33, CALD1, CAMSAP2, CASQ1, CAV1, CBL, CBX5, CCDC186, CCN5, CCND3, CCSER2, CD2AP, CD47, CD55, CD59, CDC25B, CDC5L, CDC6, CDPF1, CEBPD, CEP85L, CHD4, CHML, CHMP1B,
CILK1, CLCN2, CLIC3, CLIP1, CLU, CMIP, COL17A1, COL27A1, COLEC12, CORO6, CPM, CRACDL, CRAT, CREM, CRIP2, CRISPLD2, CRTAC1, CRTC1, CRYBG2, CSNK1A1, CTSD, CXCR6, CYFIP2, CYP19A1, CYS1,
DDB2, DDIT4, DDX59, DENND1A, DENND2D, DGCR6L, DHX34, DIAPH1, DIAPH3, DLX5, DLX6, DNAJC9, DNMT1, DRAM1, DSC3, DYNLT4, E2F3, EGFR, EIF2B2, ENAH, ENG, EPAS1, EPB41L1, EPN3, EPS8L2,
ESPN, FAAP20, FAH, FAM107B, FAM169A, FBXO2, FBXO25, FBXW7, FCN3, FIGN, FLVCR2, FMNL2, FMR1, FN1, FNDC3B, FNIP2, FOSL2, FOXO4, FRMD4A, FST, FSTL3, FTH1, FXYD3, FYB1, FYN,
GAN, GBA3, GCC2, GJB1, GNG12, GPR157, GPR78, GRAMD2B, GRHL3, GRK3, GUCY1A2, GXYLT1, HACE1, HDAC5, HDLBP, HELZ, HES2, HEXIM1, HIP1R, HLA-DRB1, HOOK1, HOXC6, HP1BP3, HSD11B2, HSDL2,
HSPA12A, HTRA4, HYCC1, IFFO2, IFITM2, IGSF3, IL1RN, IL36RN, IRF2BP2, ISM2, ISYNA1, ITGA1, ITM2B, ITSN2, JAG2, JARID2, KAZN, KCNE4, KIAA1217, KLHL41, KMT2C, KMT5C, KREMEN1, KRT23, LAMA1,
LETM2, LGR4, LIMA1, LIN28B, LITAF, LMBRD2, LMO4, LRATD1, LRRC58, LTBP1, LTBP3, LY6D, LY6G6C, MACF1, MAD2L2, MAFA, MAGED1, MAN1A2, MAN2A1, MAP4K4, MAP7D3, MBNL3, MCM3, MDM2, MED12L,
MED13, MESD, MFAP5, MGAT4A, MICALL1, MKNK2, MLLT11, MMP2, MMP23B, MORC4, MORN3, MPRIP, MRGPRF, MUC15, MUSK, MXD1, MYL4, MYO10, MYO1E, MYO6, MYO9B, MYOF, NAV2, NAV3, NBPF10,
NBPF14, NBPF19, NBPF20, NBPF8, NCOA3, NCOA4, NCOR2, NECTIN4, NEDD4L, NEURL1, NHERF2, NIBAN2, NLRX1, NOTCH3, NOTO, NPPB, NR2F2, NR4A3, NRIP1, NRP2, NUCB2, NYNRIN, OFD1, OS9, OSBPL10,
OSBPL1A, OTULINL, OVOL1, P2RY6, P3H2, PALM2AKAP2, PAPOLA, PCBP1, PCLAF, PCM1, PCNT, PCSK5, PEA15, PEG3, PGF, PHF21B, PHLDA1, PHLDA2, PHLDA3, PHLDB2, PHLPP1, PIK3C2A, PINK1, PITX1, PKIA,
PLD3, PLEC, PLEKHA6, PLSCR1, PLXNA3, PMAIP1, PNKD, PNPLA2, POLH, POU6F1, PPL, PPM1D, PPP1R10, PPP3CA, PRDM6, PROCR, PRORP, PRRG4, PRSS23, PTCHD4, PTK2, PTN, PTP4A1, PTPN14, PXMP4,
QSOX1, RAB11FIP1, RAB31, RAB5B, RAD51C, RAI14, RAP1B, REEP1, RERE, REXO2, RGS16, RHOBTB2, RNASE1, RND3, RNF223, RNFT1, RPS27L, RRM1, RRM2B, S100P, SAA2, SAXO5, SELENBP1, SELENOK, SEMA6A,
SEMA6D, SEPTIN11, SEPTIN8, SERPINB6, SERPINB9, SERTAD1, SESN2, SH3BP2, SH3BP5, SIL1, SIN3B, SLC12A4, SLC16A10, SLC25A16, SLC25A37, SLC27A6, SLC35D1, SLC35F6, SLC40A1, SLC43A2, SLC60A1, SLC60A2, SLC7A6, SLC9A7, SMAD3,
SMARCA2, SMIM14, SPAG9, SPATS2L, SPINT1, SQSTM1, SRPK1, SRPK2, ST3GAL1, STK10, STK17A, STOM, TACC1, TACC2, TANC1, TCAF1, TCEAL1, TCEAL4, TCFL5, TDRP, TENM3, TENT5A, TET2, TEX14, TFPI,
TGFB1, TIMP3, TINCR, TLE3, TMEM184A, TMEM67, TMEM97, TMT1A, TNFAIP2, TNPO1, TOR1AIP2, TPR, TRABD2A, TRAK1, TRIAP1, TRIP6, TTR, TUBB6, TULP1, TXNDC16, UBALD2, UBAP2, UBE2H, UGP2, UPB1,
UXS1, VGLL3, VILL, VPS37B, WDR45, WDR97, WFIKKN2, WNT7B, WSB1, XPC, YBX3, YIPF4, YPEL4, ZBTB37, ZBTB7C, ZC3H11A, ZDHHC14, ZFHX3, ZFYVE1, ZFYVE19, ZMAT3, ZNF292, ZNF33A, ZNF385A, ZNF440,
ZNF675, ZNF701, ZNF705G, ZNF860

Down-regulated or lower (315):
ZCRB1, PRPS1L1, RALA, DDX18, MRPS21, NUFIP1, PTGES3, ELAC2, CHCHD10, KANSL1, EXOSC8, SOX12, UQCC2, MTDH, NDUFA6, TUBA1C, PTK2B, CALM1, ANAPC5, BPNT2, MORF4L1, SNX12, HNRNPK, DNAJB11, SERF2,
OAZ1, HNRNPA2B1, SNU13, LRIG3, NDUFA7, ISL1, PBX1, PSMA7, NDUFB4, PMS2, DTX3L, RPL7, C8orf33, FKBP4, TMEM267, DAZAP1, H3-3B, PARK7, AP1AR, TXNDC17, HNRNPA0, POGK, MRTO4, RPL36, GRPEL1,
ESD, ATP5F1A, RPL35A, UBE2D2, ATP5MJ, PAIP1, SFPQ, MSL2, RPL6, DDHD1, ZBED3, NUCKS1, RPL23, SLC37A4, ACO2, SMIM19, TTC5, CCBE1, EMD, TMA7, CMC1, HNRNPC, RBX1, TOMM22, PSMD9,
NDUFAF4, MRPL13, REEP5, CCDC7, WARS1, AIFM1, BTN3A3, PTP4A2, NHP2, MRPL52, TMPO, HSP90AA1, MTMR6, ATP5F1E, CDK18, RPS20, ASRGL1, SUMO2, ELOB, CYB561, JDP2, CNN3, ANP32B, BHMT2, SURF6,
FGFRL1, RPS16, CDK5, SLC44A1, USP33, COX7B, ASNS, NUBPL, CFAP68, MCMDC2, CNOT7, UQCRQ, PDHB, DUS4L, SSBP3, STMN1, NFIB, LYAR, MRPL48, NUDT16, ANXA2R, C17orf113, RPL5, CADM4, PET117,
MRPS5, NDUFS5, RAN, CACYBP, FDFT1, RPL18A, TGIF1, YDJC, CCDC34, ATP5PB, TRMT112, TBCA, HDAC2, MDH2, NIFK, PAPSS1, UQCC3, COX5B, SLC12A2, SNRPG, ZNF624, MRPS35, SMIM7, LRRC14, NDUFA5,
SEC62, NUP93, RFK, DGAT2, PLP1, EBNA1BP2, UGDH, PGK1, KANSL1L, PRPF19, VPS35, NLN, HSPA9, PRKCA, SRSF2, STOML2, ATP5MC3, IMP4, SCN3A, SET, MAMSTR, RPS6, SRSF3, CCDC25, YWHAE,
PFDN4, G3BP1, ATP5MC1, CXADR, YBX1, EIF5, PLPPR2, GALNT6, SOWAHC, AKAP1, DARS1, RPL32, SAPCD2, HMGB1, EIF4A1, PCBP2, HNRNPA1, MCRIP2, HSP90AB1, IFT46, RPLP2, RPL22, RABL2A, SH3TC1, MRPS31,
KIZ, CCNI, ERGIC1, UBTD2, ARID3A, GADD45GIP1, MRPL11, PCYT2, FAU, MRPL40, CYCS, SNX17, SFXN4, TIMM17A, NPM1, SSBP1, SLAIN1, EIF5AL1, UQCRB, GATAD1, TSPAN6, FRA10AC1, SRSF7, LGALS1, DDX5,
RNF7, MYLIP, LDHA, IREB2, GATC, PPIA, NOP56, TIPRL, ADSL, NDUFS6, RBIS, CLPP, UBE2S, MRPS34, SCD, SLC7A9, CHLSN, SRP14, RPL37, PWP1, GLB1, ABITRAM, EIF3K, TMEM106B, SIGIRR,
RPL21, BBS10, VPS72, NIP7, COX7C, KIAA2013, RUVBL1, COX5A, UBE2L3, RPL9, AMZ2, ANP32A, CTDNEP1, RPL31, ANP32E, TMEM183A, ODAD4, MEAF6, GCSH, TMEM9, STC2, RPS26, BMERB1, DCTPP1, PPP1CC,
HNRNPD, TRA2B, EIF1, NSFL1C, GTF2H2, SUB1, INO80E, TRAP1, SNRPF, SNRPD2, RPL11, ARV1, PSMB6, ASPH, MRPS18C, DNAJC5, PABPN1, PABPC1, H2BC17, SLC27A4, MYOCOS, MRPL3, ATP5F1D, CENATAC, VDAC2,
MIS18A, NME1, RPL12, TIMM50, FAM162A, UQCR10, HNRNPDL, BORA, ILF3, SLC7A11, BZW1, GPER1, THEM4, DCDC2, IARS1

Study: GSE216043
